Organism: Homo sapiens
Source: ChEA3 benchmark signatures
Content: genes that go up after a single transcription factor is knocked out, knocked down or overexpressed (GEO study)

Genes (275):
CDA, CALM2, TYROBP, LRRK2, PSMB9, CHI3L1, SULF2, RPSA, HLA-DQB1, FGR, TNFRSF1B, SCIMP, VNN2, PFN1, PLCG2, RUMY4, SPP1, ITGAM, CYBRD1, ARHGAP11B, COTL1, RNU2-1, ADGRE3, ITPR1, BRCA2,
ADGRE1, CDC50A, MS4A6A, MOB1A, PGM2, ITGAX, SAT1, PLBD1, CES1, LAPTM4A, PYGL, RPL13A, HCLS1, CD48, SNORD76, CD37, GRK3, FGD4, MPZL2, SLC5A3, GAS2L3, CAPZB, MTMR14, GIT2, RESF1,
PAPOLA, MKNK1, HIGD2A, WDR1, APOBEC3B, CCR7, ITGB7, SLC2A3, GAPDH, DRAM1, MT1E, NAIP, SLC25A6, PRCP, CYSLTR1, CYTOR, KIF5B, LST1, CACUL1, MT1G, LRRC37A3, CORO1A, CD47, STK38L, DAPP1,
TUBA1A, DARS1, EIF3K, NCF2, SDCBP, VNN1, RAB29, ARHGEF6, NCKAP1L, FAM111B, PPP3CA, CAP1, RAB8B, MAN2B1, SNORD74, S100A4, PLEKHA2, EEF2, SLC9A6, NBPF1, BNIP3L, ANXA6, ARRDC3, OAS1, S100A11,
RPL39, FCGR2B, ACTR3, SEMA3C, ATP6V1B2, CDK6, SPG21, RSU1, SLC25A37, GLT8D1, NBPF20, HSPA1A, GSN, ASAH1, YWHAE, NOTCH2, SNX3, RPL15, PRR13, ACP3, LIMA1, LRRC37A4P, ADAM9, PIP4P2, ANKRD44,
PTEN, HLA-DRB3, CPPED1, RN7SK, LPCAT3, AOAH, FGL2, SHTN1, KLF7, CXCL10, RLF, PTPN12, ARHGAP11A, SLC7A7, TGFBR1, CORO1C, ARPC1B, PSTPIP2, UBA3, FCN1, SLC25A40, UCP2, JAML, SRGAP2, NEDD8,
HADHB, HMGCS1, SLC15A4, CX3CR1, EIF4EBP2, PGRMC1, HLA-DMB, HIP1, ALAS1, IFI6, TMEM71, CD52, LPCAT2, HLA-DPB1, TBL1XR1, EFR3A, NAPSB, PREX1, TMT1B, F13A1, ZNF93, MTPN, PNRC2, MYL6, KIAA0930,
TWF1, RPS27, RASSF2, MEF2C, NBPF10, SKA2, VAMP3, EIF3L, HCP5, AGO1, PECAM1, NREP, MSMO1, PAG1, IPO7, MAP3K1, MPEG1, ALDOC, ARPC1A, ANXA5, TLR6, LILRA1, USP10, S100A10, HK2,
CYFIP2, DNM1P46, CEACAM6, MT1F, IDH1, PKM, GRN, HDAC3, PLXNC1, RAB31, ENTPD1, HHLA2, CYBB, ERBIN, NAGK, GALC, RPS6KA3, PIK3AP1, TLR8, SAMD9L, SORL1, M6PR, PLAUR, IGSF6, HIPK3,
TXNIP, SAMD9, IFI30, UBE2D3, SEPTIN6, GBP3, CD164, IL6ST, PADI4, CD74, NUDT4, FRY, ELOVL5, DPYSL2, RPS2, ANKRD13A, ZSWIM6, CCL2, NPTN, PGD, GLIPR2, STYX, MYOF, STS, IL13RA1,
RPLP0, ASAP1, KRR1, ACAP2, ADGRE4P, ARPC2, NABP1, LGALS8, RPS14, CD180, ARHGAP26, GPCPD1, ATP5MG, OXA1L, ALOX5AP, HLA-DRA, RUBCNL, STARD7, C3, SAMM50, CRYZ, SLC16A6, LGMN, ARL6IP1, MT1X

Experiment: ZFX KD HUMAN GSE43021 CREEDSID GENE 157 UP
